Organism: Homo sapiens
Source: Harmonizome dataset LINCS L1000 CMAP Signatures of Differentially Expressed Genes for Small Molecules
Set type: small molecule perturbation
Association: gene-small molecule associations by differential expression of gene following small molecule perturbation
Measurement: gene expression by L1000 assay

Increased expression (26):
- STK26 (serine/threonine kinase 26)
- WT1 (WT1 transcription factor)
- PLA2G4A (phospholipase A2 group IVA)
- 1060P11.3
- TCL1A (TCL1 family AKT coactivator A)
- BPHL (biphenyl hydrolase like)
- CREM (cAMP responsive element modulator)
- CD9 (CD9 molecule)
- IGHD (immunoglobulin heavy constant delta)
- CLGN (calmegin)
- PTHLH (parathyroid hormone like hormone)
- PIR (pirin)
- TUBB2A (tubulin beta 2A class IIa)
- MMP10 (matrix metallopeptidase 10)
- LGSN (lengsin, lens protein with glutamine synthetase domain)
- ZBTB18 (zinc finger and BTB domain containing 18)
- NR4A2 (nuclear receptor subfamily 4 group A member 2)
- GGCX (gamma-glutamyl carboxylase)
- PMAIP1 (phorbol-12-myristate-13-acetate-induced protein 1)
- ZNF331 (zinc finger protein 331)
- STK17B (serine/threonine kinase 17b)
- XIST (X inactive specific transcript)
- CYFIP2 (cytoplasmic FMR1 interacting protein 2)
- NKX3-1 (NK3 homeobox 1)
- PRAME (PRAME nuclear receptor transcriptional regulator)
- RGCC (regulator of cell cycle)

Decreased expression (59):
- SDC2 (syndecan 2)
- DCN (decorin)
- KRT6B (keratin 6B)
- P2RY14 (purinergic receptor P2Y14)
- CHST15 (carbohydrate sulfotransferase 15)
- MT1M (metallothionein 1M)
- ADH1B (alcohol dehydrogenase 1B (class I), beta polypeptide)
- ADAM12 (ADAM metallopeptidase domain 12)
- CHST2 (carbohydrate sulfotransferase 2)
- NDN (necdin, MAGE family member)
- C3 (complement C3)
- PROM1 (prominin 1)
- AQP1 (aquaporin 1 (Colton blood group))
- PRSS3 (serine protease 3)
- ID2 (inhibitor of DNA binding 2)
- DLC1 (DLC1 Rho GTPase activating protein)
- ADH1C (alcohol dehydrogenase 1C (class I), gamma polypeptide)
- PDGFRA (platelet derived growth factor receptor alpha)
- MAN2A1 (mannosidase alpha class 2A member 1)
- PLBD1 (phospholipase B domain containing 1)
- FHL1 (four and a half LIM domains 1)
- PPIC (peptidylprolyl isomerase C)
- GAL (galanin and GMAP prepropeptide)
- DHCR24 (24-dehydrocholesterol reductase)
- TCF4 (transcription factor 4)
- SNAI2 (snail family transcriptional repressor 2)
- NID2 (nidogen 2)
- ACAA2 (acetyl-CoA acyltransferase 2)
- LYZ (lysozyme)
- FLRT2 (fibronectin leucine rich transmembrane protein 2)
- RGL1 (ral guanine nucleotide dissociation stimulator like 1)
- GLUL (glutamate-ammonia ligase)
- LOX (lysyl oxidase)
- CXCL12 (C-X-C motif chemokine ligand 12)
- ARG1 (arginase 1)
- CILP (cartilage intermediate layer protein)
- ABCA8 (ATP binding cassette subfamily A member 8)
- GATM (glycine amidinotransferase)
- UGT2B15 (UDP glucuronosyltransferase family 2 member B15)
- DNAJB6 (DnaJ heat shock protein family (Hsp40) member B6)
- IGFBP5 (insulin like growth factor binding protein 5)
- MFAP4 (microfibril associated protein 4)
- HMGCS2 (3-hydroxy-3-methylglutaryl-CoA synthase 2)
- CD24 (CD24 molecule)
- TLE4 (TLE family member 4, transcriptional corepressor)
- FBN1 (fibrillin 1)
- TMT1A (thiol methyltransferase 1A)
- STOM (stomatin)
- ITM2A (integral membrane protein 2A)
- LPIN1 (lipin 1)
- MARCKS (myristoylated alanine rich protein kinase C substrate)
- MAN1A1 (mannosidase alpha class 1A member 1)
- PCOLCE (procollagen C-endopeptidase enhancer)
- MRPS2 (mitochondrial ribosomal protein S2)
- PTCH1 (patched 1)
- DEPTOR (DEP domain containing MTOR interacting protein)
- ADAMTS1 (ADAM metallopeptidase with thrombospondin type 1 motif 1)
- GPX3 (glutathione peroxidase 3)
- G0S2 (G0/G1 switch 2)

Gene set: BRD-K09991945_GSK-3-inhibitor-II_HA1E_24_h_0.37_um
